Gene set: CPC005 A549 24H-periplocymarin-10.0
Species: Homo sapiens
Database: Enrichr library LINCS L1000 Chem Pert
Set type: genes differentially expressed after treatment with a drug or compound
Resource: https://clue.io/

Up-regulated or higher (97):
ZBTB3, CCND2, ZNHIT6, REG1CP, FBXO24, SMYD3, HDAC6, INKA2, NTRK2, DPM2, ELF5, IL16, PKP3, EVL, ASIC2, POU4F2, HAVCR1, PSME2, ABCD3, HNRNPAB, LAP3, DYRK2, HIGD2A, CALU, ATRX,
HNF4G, FRY, OXSR1, GAPDH, ODAD2, XBP1, CCDC59, UTP14A, DDX28, RNGTT, DYSF, CYP51A1, HEATR1, APOO, CHD8, AQP1, GPR107, ADCYAP1, CAPN10, NPM1, CEACAM21, AMDHD2, EGF, CCDC6, PTMA,
AP2S1, RAD50, ZNF783, ATP6V0A1, H2BC4, RGL2, CACNG5, PRCP, HIPK3, HOMER2, EEF1A2, CEP104, IKBKE, ITGA4, TBC1D1, PLXDC1, POLR1C, ZNF16, ATP11A, SERPINB2, C11orf71, CHI3L1, NPAS2, AKR1B1, KCNK1,
TAF6, TAF1A, DTNA, ITGA2B, AKIRIN2-AS1, TBC1D9B, CD44, NABP1, SLC5A6, MPP3, OXCT1, ZNHIT2, DSN1, HNRNPA3, JPT2, PWP1, TAF4, ITCH, CYP46A1, NOX4, CEP76, NUSAP1

Down-regulated or lower (97):
ABCG1, ACAT1, ACRV1, ACTL7A, ADAM28, ADAR, ADCK2, ADH5, AKAP17A, AKR1C1, ALPK3, AMIGO2, ANKRD12, APPBP2, ARHGAP33, ASB4, ASMT, ATF4, ATIC, BBIP1, BBLN, BHLHE40, BNC2, C14orf93, CASKIN2,
CASP10, CCDC144A, CCL18, CD4, CD81, CDK9, CENPC, CEP135, CHD3, CLEC4E, CLN3, CLUL1, COASY, COPB2, CPNE6, CTAG2, DKK3, DOCK6, DSP, EHD1, ELK4, ELOVL6, EML3, EP300, EPB41L1,
FAM120A, FAM163A, FAM174B, FEZ2, FGF18, FOXD2, FOXJ1, FOXO4, FPR1, GAPDH, GAR1, GART, GJB3, GRB14, H2BC8, HAND2, HFE, ICAM3, IGF2R, IL1B, LPGAT1, MAP4K4, MYDGF, NPRL2, NRAS,
PCM1, PIK3R4, PLS1, PLSCR1, PTK2B, RASA1, RETREG2, SATB1, SHB, SNHG20, TAT, TIAM1, TMEM109, TMEM50A, TMEM97, TOR1A, TRIM2, TTC23, USP14, WASHC3, ZDHHC6, ZNF586
